Organism: Mus musculus
Source: BioGRID ORCS
Library: Mouse improved genome-wide library v2 (CRISPRn, knockout, Cas9)
Format: Pool, phenotype screen
Genes scored: 909
Study: Yazawa R (2019), PMID 31253397

Hits (886):
Alpk2, Tcf7l2, Tsc2, Cd14, Rspry1, Hsd17b2, Kcnj6, Cdk13, Crx, Dnajb8, Ca6, Astn2, B4galnt4, Zpbp, Camta2, Gjc1, Nynrin, Lypd1, Krt39, Atg13, Gata6, Scp2, Cyfip2, D430041D05Rik, Grin3a,
Tbc1d5, Dbx2, Pten, Sema3b, Atg4b, Rassf8, Fut9, Sec22a, Prps2, Epb41l3, Ctsr, Wdr27, Slc9d1, Nedd4l, Sufu, Mmut, Tas1r2, Lap3, Slc34a3, Prss23, Lin7a, Thrb, Cd59a, Zfp521, Sowahb,
Pmp22, Pla2g15, Stt3a, Kl, Ttll5, Vps11, Ltb, Ctps2, Atg12, Trappc8, Ces2b, Tert, Srrt, Qdpr, Tmem127, Slx9, Arl9, Itpripl2, Synpo2, Coro6, Ccdc91, Ccdc202, Vps33a, Myt1, Mageb6b1,
Ddo, Eml2, Eng, Ern2, Tmem214, Ubxn6, Atg3, Trak2, Zfp365, Snapc2, Brs3, Phex, Gpr15lg, Acp5, Zfp82, Ube2f, Fndc7, Gcnt2, Khdc4, Nhlh1, Dgkg, Peg3, Cfap184, Rbm44, Ugt8a,
Ccl3, Galnt6, Unc119, Ubtd1, Lman1, Reps1, Cops7a, Prep, Plce1, Ero1a, 1700020N15Rik, Tie1, Itm2b, Syde2, Ier5, Ppp1r14d, Capn5, Itgal, Sec14l5, Gsta3, Atg101, Ngp, Zfp710, Dynlt4, S1pr5,
Urm1, Wdr62, Acsl3, V1rd19, Dffb, Amer3, Zfand6, Tbc1d8, Aldh1b1, Apobec4, Lag3, Col28a1, Nanos1, Slamf6, Paip1, Slc38a9, Dennd1b, Klk1b26, Gprasp1, Pum1, Fcgrt, Rit2, Add1, Ddx28, Ttc38,
B4galnt1, Cmtr1, Gsdmcl1, Eif4g1, Rasl11a, Dbn1, Bltp2, Lpar3, Slc17a6, Arhgef6, Dmrtc1c2, Dmrtc1c1, Ccdc120, Chrna7, Cep19, Dclk2, Ppp1r3c, Slc25a53, Epn3, Dcaf12l2, Lyn, Cfap73, Mapk4, Tgfbrap1, Desi1,
Tspyl2, Dop1a, Cdh5, Castor1, Slc5a8, Fmn1, Lrrcc1, Serpina9, Setbp1, Ccl25, Mb, Ltk, Hyal5, Tmem87b, Gm815, Siglec5, Polr1g, Rb1cc1, Tnfrsf13c, Grm6, Kcnc4, Gm12253, Kdm2b, Ubn1, Wfdc8,
Fbxo17, Hebp2, Rrh, Rbbp6, Spmip5, Gm136, Itgb4, Pex6, Rrp9, Paxip1, Riiad1, Psmc2, Cog8, Sobp, Cep250, Mettl6, Gsr, Zfp57, Gxylt1, Herpud1, Nop10, Klf1, Creld1, Bhlhe40, Il6ra,
Sh2b3, Pde4d, Slc22a6, Gpr173, Entrep1, Rxfp1, Tcea1, Man2b1, Ptpn5, Mad2l1bp, Krt6a, Atp9b, Xcr1, Hp, Necap1, Zfp266, Gpr37l1, Shisal2b, Ccdc112, Pcsk1n, Rmc1, Cttn, Hlcs, Lmtk3, Paqr7,
C2cd4a, Mpped2, Inpp5b, Mrnip, Vmn1r14, Taok2, Defb14, Col4a4, Aadacl4fm2, Ccnh, Pitpnm3, Sema3d, Cib3, Zswim3, Hic1, Abl1, Tarm1, Lnpep, Ash2l, Tgif1, D630003M21Rik, Tchp, Bhlha15, Smarcd2, Cyp19a1,
Phpt1, Gzmb, Nup107, Ngfr, Tespa1, Mtfmt, Hipk3, Ttll4, Mchr1, Ccdc38, Prl8a9, Slc5a4a, Gpr17, Cd5, Gas2, Dbi, Mrpl51, 9930012K11Rik, Plekhg3, Mest, Gas1, Tusc2, Shmt1, Dok5, Il36a,
Il27ra, Hoxb5, Dmrtb1, Plcd1, Pigf, Eif4ebp3, Elp3, Mbp, Heca, Smg5, Fbxw4, Apcdd1, Sar1a, Hgs, Cdc25c, Itpk1, Mapkbp1, Glra4, Ube2e3, Zfp526, Sost, Rnf40, Ankrd13d, Cox8a, Ankrd33b,
Sdf2, Grk3, Xdh, Ppp2r2d, Nt5c3, Pelp1, Mrpl36, Phgr1, Aire, Deaf1, Npy, Lypd3, Trim7, Micu3, Rbbp8, Shcbp1, Slc17a4, Faap20, Fkbp1a, Zbtb34, Polr3g, Tmem169, Sike1, Tssc4, Rab33b,
Klra2, Gm4871, 1700018F24Rik, Plekhg4, Hrh4, Sap25, Use1, Lrfn2, Stmnd1, Sh2d5, Ptprf, Entrep3, Ier2, AI182371, Tcp10c, Ltc4s, Rbks, Ptgir, Zfp385b, Slc38a8, Eme2, Sp4, Rhbg, Rapgef1, Isoc1,
Slc12a8, Smarcad1, Scgb2b7, Igfn1, Glp2r, Card19, Tbc1d2, Supt7l, Faf1, Whr1, Irs3, Heatr9, Cnpy2, Ubl3, Trappc6a, Rbp3, Syt4, Ptchd3, Alx1, Klk1b21, Farp1, Chn2, Baz2a, Syngr2, Rmnd5b,
Ppcs, Pou3f3, Plxna4, Tex54, Tnfsfm13, Hoxa4, Fpr1, Onecut3, Vmn1r231, Rasl2-9, Tdrd3, Slc25a30, Slfn4, Pmm1, Atp2a3, Ppa2, Col11a1, C1qb, Rpp21, Marveld2, Klhl24, Ribc2, Col19a1, Unkl, Ddx54,
Zc4h2, Vcan, Gmpr2, Sgcg, Prrc2a, Fam53b, Adra1d, Tenm1, Serpina11, Il5, Hectd4, Cntn2, Vps13c, Egln2, Cap1, Adgra1, Espl1, Cys1, Crxos, Lage3, Zyg11b, Tmem88, Sh2d1a, Pnldc1, Fndc8,
Dcpp1, 2310079G19Rik, Trem2, Ntrk2, Arl14ep, Acer3, Gpr37, Adprm, Tph1, Slc28a3, Rab7, Chek1, Spdef, Retreg3, Avpr1b, Irf7, Mafa, Adcy7, Hspa1b, Cyp2j13, Rbm8a, Pigu, Dhrs7c, Clpp, Cldn16,
Arhgap44, Rabep2, Traf3, Dusp29, Plppr4, Trim6, Ghdc, Usp39, Btn2a2, Tmem198, Mtmr6, Derl3, Trim59, Gadd45b, Cxcl14, Arhgef18, Vps26b, Vmn1r24, Ppp1r14a, Pgf, Krtap8-1, Gng4, Fcrl1, Bcl6, Dqx1,
Arhgef37, Vps37b, Traip, Pigs, Gatad2a, Slc25a33, Rab4a, Wdfy1, Vmn2r110, Brpf3, Tnip2, Dytn, Spi1, Slc7a14, Pcdhb11, Gadl1, Eif3m, Bcas1, Cldn34b4, Taar7e, Nt5m, Ndrg2, Tenm3, Antxr1, Tdrd6,
Rasl10a, Ocstamp, Ethe1, Slc16a5, Sh3bp5, Metap2, Aldh7a1, Stbd1, Slc13a2, Sh3rf2, Mark2, Arid4b, Alms1, Tcea3, St8sia2, Nfe2l3, Huwe1, Fam163a, Afg1l, Fam110d, Gm12887, Timm50, Dbh, Usp6nl, Hmgxb4,
Cideb, Znrf4, Vash1, Pgk1, Stpg3, Samd4, Olah, Krt80, Impact, Setdb1, Rpgrip1, Krtap1-3, Ffar2, Shisa2, Psmb5, Gmppa, Cep70, Washc4, Slco2a1, Rgl1, Fahd2a, Loxl2, Doc2a, C1ql4, Pygb,
Limd2, Ftsj3, Stk3, St6gal2, Smc5, Pdxdc1, Exo1, Zfp536, Tbc1d1, Rbbp5, Prmt3, Pmvk, Lhfpl2, Htra2, Nf1, Cdca4, Acmsd, Tomm40l, Tm4sf5, Smpd1, Rnf10, Rabgap1, Pcdhb19, Mycs, Kcnk12,
Acap3, Wdr91, Serpina5, Rgs12, Panx1, Spint3, Lipk, Irf2bp2, Dnah7a, Zswim7, Qrfp, Mybpc3, Ccdc157, Arsj, Rxylt1, Nemf, Trnau1ap, Rrp7a, Il34, Dact3, Kash5, Kcnk3, Mettl2, Aste1, Zfp551,
Prl3d1, Atg16l1, 9130401M01Rik, Slc25a28, Bcl7a, Aipl1, Gpatch3, Cadm1, Tnrc6c, Cimip2a, Arhgef4, Taf10, Rbm15b, Etfbkmt, Sry, Cimap1b, Gja5, Gabra3, Btnl6, Sipa1, Lrrc47, Slc9a5, Mob3c, Timm10, Neurl2,
Adamtsl2, Tedc2, Mapk7, Bmx, Zdhhc24, Magel2, Hmbox1, Dzip1l, Dhx33, Atp11a, Zim1, Slc1a7, Rnf208, Rab20, Pex16, Noxa1, Grap2, Ofd1, Slc25a25, Kdm1a, Gtf2ird1, Emp2, Ctf1, Becn1, Trim43c,
Dleu7, Adra1a, Ido1, Asxl3, Ap4e1, Taf6l, Atp2c2, Serpina3f, Serpina3c, Rplp1, Kctd4, Steap1, Mib2, Slc33a2, H2-T22, G6pc1, Cby1, Pcdhb8, Gal3st1, Rsph14, Ipcef1, Grk6, Frat2, Rbm31y, Nudt19,
Shisa8, Pcdh17, Col6a3, Chml, Bfsp2, Zfp36l2, Smurf2, Flna, Atp2b3, Wrn, Atp5f1e, Tnfrsf25, Pgam2, Pcdha1, Obp1a, Gm5938, Prpf6, Prr9, Nfkb2, Itgb1bp2, Fam174a, Cluh, A4galt, Vta1, Psg22,
Fryl, Sac3d1, Nudt13, Ncam2, Gm4861, Atg7, Prr15l, Ppp1r9a, Phip, Pcbp2, Lrrc17, Lpcat1, Lama5, Poglut2, Hfe, Cnot2, Cenpv, Zfp846, Zfhx3, Tktl2, Tas1r3, Rims2, Pygl, Pdcd10, Nucb1,
Nrxn2, Mycbpap, Mobp, Mfap5, Lrrc66, Hhla1, Dsg1a, Cul5, Mia2, Cd209g, Cd209f, Cd200, Catsper1, Cap2, Adam30, Ndufb11b, Cfap96, Wnt4, Wipi2, Wfikkn2, Wars1, Vmn1r5, Vegfa, Vax2, Usp29,
Usp28, Ugt1a6b, Trp53, Tmem220, Tmem207, Tmem150c, Timd4, Tcp1, Syt13, Stx3, Stmn4, Stk24, Srms, Srgap2, Spata1, Socs6, Siah1b, Sema6a, Sdr42e1, Rps6ka1, Robo1, Rnf17, Rnf157, Rgs9, Rgs14,
Rbmxl2, Rbms3, Prtg, Ppib, Ppargc1b, Pou2f1, Pomt2, Plcb4, Pif1, Jade3, Pgr15l, Optc, Opn4, Nr2e1, Nktr, Nkpd1, Ninj1, Neurog2, Ndufs1, Msantd2, Morn2, Mfap4, Mcat, Kif7, Kctd5,
Isx, Acod1, Ing1, Il4ra, Ifnk, Htr2c, Hnf1a, Hcrtr2, H2-M1, Gxylt2, Grina, Gna13, Gm973, Ifna15, Gimap5, Gimap3, Gemin4, Gcat, Gbp2b, Gale, Foxe1, Fmo4, Fibin, Fbn1, Fabp3,
Eppin, Ell3, Dntt, Dkk1, Dguok, Dgki, Dcun1d3, Dck, Mydgf, Cts7, Cib4, Cep290, Cds2, Cd22, Cd209b, Ccdc177, C1qtnf7, BC024139, Atg5, Arhgap36, Coa8, Apoe, Ankdd1b, Acin1, Ifit1bl2,
Cfap410, Zscan5b, Znrf1, Zkscan17, Zfp865, Zfp85, Zfp64, Zfp516, Zfp273, Xkr8, Xbp1

Screen: Regulators of autophagy in MEF, Starvation
Cas9 MEF cells expressing a tagged autophagy reporter (pHlurin-LC3-mCherry) were transduced with  the genome-wide gRNA library and starved. Cells with a high pHluorin/mCherry ratio, indicating the impairment of autophagic flux, were enriched and next-generation sequencing (NGS)  was used to identify integrated gRNA region which identified 1303 genes  involved in autophagic activity in two replicate experiments
Cells: MEF (Embryonic Fibroblast Cell Line)
Setup: Timecourse, 24 Hours, Starvation
Phenotype: autophagy
